# SMS

Organism: Homo sapiens
Source: Harmonizome dataset CM4AI KOLF21J CRISPRi Gene Perturbation Atlas
Set type: gene perturbation
Association: gene-gene perturbation associations by differential expression of gene A following perturbation of gene B
Measurement: gene expression by RNA-seq

spermine synthase. This gene encodes a protein belonging to the spermidine/spermin synthase family. Pseudogenes of this gene are located on chromosomes 1, 5, 6 and X. Mutations in this gene are associated with X-linked Snyder-Robinson mental retardation syndrome. Multiple transcript variants encoding different isoforms have been found for this gene. [provided by RefSeq, May 2012] (NCBI Entrez Gene Database, 6611)

Increased expression (160):
CACNA2D4 KCNE2 SHISA7 PCDH8 TNFSF13 SSTR4 SLC30A2 LRRC56 AMTN SIRPB2 MYBPC3 ADGRG4 GLUD2 CRB1 CABP4 ENTHD1 TTLL8 LONRF3 TGM5 HEPACAM SSX1 OR51I2 NLRP9 NRGN PASD1
DCST1 ANKRD30A PRG2 PODN ATOH1 IL2RA PTK6 LBX2 GPR55 SCG2 FGF21 BDKRB1 KRT83 SOHLH1 GBP6 CCDC9B HTD2 MINAR2 H2BC3 MYMK SMIM35 LOC124903372 LOC122526780 IFT70A EXOC1L
SPATA31H1 XKR3 TSPAN1 OR9H1 RAB44 FOXD1 CCDC17 MAL GAST SCRT2 APOBEC4 SPDYC EXOC3L4 TACR2 SASH3 PGA3 PRG4 KL SPATA31G1 ITGAD PROK1 ISLR ODF1 TBXA2R CGB1
IL36R CLEC4D HKDC1 AKNAD1 TPSB2 HPX GOLGA6A CRYBB2 ZNF541 MR1 ITGA10 ITGB3 CFB RAD9B RIIAD1 GOLGA8M MB PLA2G2F RIPK3 NMBR OR10S1 PLCD4 DAW1 GPR68 OTOP3
LRRC3 SCNN1B LMOD2 KCNK2 NUTM2A HSD3B7 PCDHGB5 APOB TMIGD3 PLA2G4E SPRN FZD1 OR1B1 HSPB9 ADGRF5 CCDC152 FNDC9 TMEM86B WFDC10A FCN3 MMP7 CCL25 FNDC8 SLITRK6 TRPC6
UPK1A MYORG AP4E1 PDIA4 RNPEPL1 H2BC26 SLC43A3 EXOSC5 CEP350 CNOT8 NALF1 RUNX1T1 KCTD10 RSPH3 RNF39 SFXN3 LIPT2-AS1 TTC29 RNF112 BRICD5 ROM1 NEGR1 ESR1 SLC22A31 KRTAP5-11
JAG2 NEDD1 PDE4C MALL SPECC1 CRMP1 QPCTL STC2 MYO10 BLOC1S1

Decreased expression (72):
- PLAC8L1 (PLAC8 like 1)
- RIN1 (Ras and Rab interactor 1)
- SMS (spermine synthase)
- GRM2 (glutamate metabotropic receptor 2)
- SYTL5 (synaptotagmin like 5)
- ENKUR (enkurin, TRPC channel interacting protein)
- SNAI2 (snail family transcriptional repressor 2)
- TSHR (thyroid stimulating hormone receptor)
- HIPK4 (homeodomain interacting protein kinase 4)
- PGAM1 (phosphoglycerate mutase 1)
- SLC25A17 (solute carrier family 25 member 17)
- RTKN2 (rhotekin 2)
- CENPE (centromere protein E)
- SPMIP3 (sperm microtubule inner protein 3)
- NRSN1 (neurensin 1)
- CA9 (carbonic anhydrase 9)
- AZGP1 (alpha-2-glycoprotein 1, zinc-binding)
- ATP5MGL (ATP synthase membrane subunit g like)
- GOLGA6L7 (golgin A6 family like 7)
- KY (kyphoscoliosis peptidase)
- ACE2 (angiotensin converting enzyme 2)
- TEX101 (testis expressed 101)
- ZBTB16 (zinc finger and BTB domain containing 16)
- DNAI2 (dynein axonemal intermediate chain 2)
- STKLD1 (serine/threonine kinase like domain containing 1)
- N4BP2 (NEDD4 binding protein 2)
- GGN (gametogenetin)
- CHADL (chondroadherin like)
- ABCG8 (ATP binding cassette subfamily G member 8)
- ALAS2 (5'-aminolevulinate synthase 2)
- ARR3 (arrestin 3)
- MORN5 (MORN repeat containing 5)
- KCNA6 (potassium voltage-gated channel subfamily A member 6)
- IL1A (interleukin 1 alpha)
- ACOX2 (acyl-CoA oxidase 2)
- THEM6 (thioesterase superfamily member 6)
- CCNO (cyclin O)
- FLRT3 (fibronectin leucine rich transmembrane protein 3)
- C19orf73 (chromosome 19 open reading frame 73)
- PTPRO (protein tyrosine phosphatase receptor type O)
- IDO1 (indoleamine 2,3-dioxygenase 1)
- ATP12A (ATPase H+/K+ transporting non-gastric alpha2 subunit)
- LRRC1 (leucine rich repeat containing 1)
- NUTM1 (NUT midline carcinoma family member 1)
- TSPAN14 (tetraspanin 14)
- HDAC7 (histone deacetylase 7)
- KIF2C (kinesin family member 2C)
- SLC12A2 (solute carrier family 12 member 2)
- ARHGEF17 (Rho guanine nucleotide exchange factor 17)
- DOCK9 (dedicator of cytokinesis 9)
- PROX1 (prospero homeobox 1)
- ZNF142 (zinc finger protein 142)
- GPR37 (G protein-coupled receptor 37)
- PPIL4 (peptidylprolyl isomerase like 4)
- STK25 (serine/threonine kinase 25)
- ZNF652 (zinc finger protein 652)
- DUSP15 (dual specificity phosphatase 15)
- GTF2A1 (general transcription factor IIA subunit 1)
- HSPB8 (heat shock protein family B (small) member 8)
- ZNF770 (zinc finger protein 770)
- ERAP1 (endoplasmic reticulum aminopeptidase 1)
- SLC24A1 (solute carrier family 24 member 1)
- INO80E (INO80 complex subunit E)
- ACAN (aggrecan)
- CAV2 (caveolin 2)
- ARHGEF33 (Rho guanine nucleotide exchange factor 33)
- POMT2 (protein O-mannosyltransferase 2)
- GSTCD (glutathione S-transferase C-terminal domain containing)
- CCDC148 (coiled-coil domain containing 148)
- LACTB2 (lactamase beta 2)
- ABCD3 (ATP binding cassette subfamily D member 3)
- NBN (nibrin)
